Gene set: A549_GSK J1_100nM_24h
Species: Homo sapiens
Database: Harmonizome dataset Sci-Plex Drug Perturbation Signatures
Description: GSK J1 100nM perturbation in A549 cell line at 24h timepoint (Sci-Plex)
Set type: drug perturbation
Association: gene-drug perturbation associations by differential expression of gene following drug perturbation
Measurement: gene expression by RNA-seq

Increased expression (500):
KRT8, NQO1, KRT18, ALDH3A1, NRCAM, AKR1C1, AKR1B10, UGDH, ABCC2, ATP2A2, TKT, RPLP1, FTL, SMYD3, PKM, ACTN4, S100A10, MACF1, GPX2, MYO10, UBC, AGR2, SLC7A5, ZNF207, ALDH1A1,
AKR1C2, MPG, SLC12A2, BRI3BP, KRT7, FAM107B, RNF43, GAPDH, PLEC, NKAIN3, TOP2A, UCHL1, TXNRD1, BRIP1, ITFG1, KTN1, VPS72, ST3GAL2, NSD2, KDELR1, ANXA2, NEBL, MKI67, CLPTM1, MMAB,
ALDH3A2, LHFPL2, VEZT, NR3C1, BASP1, PARD3, CEACAM6, USP9X, TEAD1, SLC7A11, HNF1A, NCAPD2, RPS29, ZRANB3, COX8A, GPRC5A, GRAMD1B, MYOF, GLIS3, FGD6, FOXM1, UBE2D2, KIF18B, ACSL3, CANX,
MGST3, SLIT3, GPC6, LAMB1, RRM1, KDM4C, CENPF, USP34, LMAN1, GSK3B, USP32, FXYD5, HSP90AA1, ST6GAL2, RPLP2, TOMM20, HSP90B1, VPS13A, NAA25, RTN4, GNPDA1, ACLY, SERTAD2, SLC3A2, RNASE3,
STXBP4, SCD, SOCS4, TCF7L2, ANXA1, SEPTIN9, SMC4, KDM5A, ELF3, NUP107, FAF1, TUBB, NQO2, TAGLN2, BLTP2, RPL37, CENPE, BRAF, FLOT2, CNOT10, TK1, RECQL, GCLC, PTMA, RPL39,
MCM4, FGD4, MPRIP, DHCR7, CCDC88A, ATAD5, EREG, VCP, EEF1D, CHD9, ZMYND8, TAF15, SERBP1, NCKAP1, SMCHD1, ABTB3, EIF4G3, CD81, RPS3, MUSK, ATP6V0A1, PRDX5, PUF60, CALU, MOB1B,
CCND3, FMNL2, PITRM1, KIDINS220, FER, RPL4, MED13, ATXN10, TUBD1, CCAR1, KIF3C, ELF2, TNFRSF10A, LMNA, CYB5R3, ABHD12, TUBA1B, SMURF1, CADPS2, RUSC2, ARHGAP11A, ADRA1B, ERBIN, LYPLA1, TTC21B,
ZC3H13, SRPK2, WDR33, SYNE2, OSMR, PON2, GSTP1, YWHAE, MTX2, PTPN13, ZRANB1, ERICH1, FOCAD, SRRM2, SELENOI, PDXK, SLC35F6, EIF4B, GSPT1, EIF4E, UBL4A, IGF2BP1, S100A4, DPY19L1, SMIM44,
XPO1, SUMO2, DAND5, ATXN2, HUWE1, SIPA1L1, JAG1, CARMIL1, ANKS1B, SETD7, NARS2, MTMR14, NIBAN2, PRKCE, TCF25, SDC1, PRNP, NRBP1, GALM, PRC1, XRCC6, ERGIC1, SYTL2, HACD3, YAP1,
ELOVL6, TM4SF1, SND1, ATG5, GPAT3, STX8, GCNT3, SLC44A1, NRP1, HGD, MTCH2, RDX, VKORC1, FNBP1L, ATF7IP, RAN, AHCYL2, BRCA1, ZNF75A, ATP1B1, UBE3C, TSC22D1, GULP1, ADGRG6, CD63,
RAB10, GNS, ALG8, FBXW11, DST, IER5L, TBC1D4, DYM, TRAP1, SLTM, RNF38, NCEH1, NEDD4L, GALNT15, TRIM56, SKAP2, NCOA7, POLR1A, MYO9A, GNAQ, PHLDB2, TGOLN2, SPATS2L, SLC19A1, H1-10,
ATP1A4, PIP4K2A, CEP350, PMEPA1, TNFSF15, MDM4, TUBGCP5, RBBP6, NAA15, YWHAB, DOCK7, SEC61A1, DPYSL2, NAA20, LARGE1, SPTAN1, FDXR, COPS3, DCAF7, EMP2, SFT2D2, PFN1, FGFR1, GALNT10, TLK1,
MRPL17, MBNL1, HSPG2, KLHL29, NDUFS8, OGDH, PSMD3, CCNY, ZMYND11, RBM15, FLNB, PMS2, NHERF1, RPL36, MFSD6, IQCB1, AMBRA1, TMPO, ACBD6, UROS, VDAC3, ITGB3BP, SPTSSA, UTY, ERLIN2,
ILF3, GPATCH8, ADIPOR2, DHCR24, TUT4, CDC73, NDUFB9, COLGALT1, FOXO1, ADPGK, HP1BP3, HNRNPF, MIDN, NUP133, ACBD5, MAP2K1, FAU, POLR2A, STK4, ERCC3, INTS2, TRMT1L, OSBPL9, DNPEP, WWC3,
CUL1, BZW2, GPAA1, CSTF3, RAB3GAP1, MED15, RAB7A, TMCO1, EXOC6B, EIF5B, SLC6A6, SMG7, ARPP19, TMTC2, NDUFAF6, DIAPH1, MTIF2, ARHGAP18, SMAD6, RTN3, UBTD2, TMEM245, INSR, TULP3, XRCC5,
VAC14, DEGS1, PPP1R10, ADISSP, SIL1, DSN1, PRDX4, VKORC1L1, TUSC3, STAU1, DENR, ATP13A3, GMDS, ACTN1, GTF2H3, P4HB, EXOC5, POLA1, TIMM17B, AFF4, ROCK2, ARPC1B, KARS1, SSR4, IQGAP1,
UBE2Q2, FANCL, NUDT5, EMC3, HNRNPA1, DGKD, MAP3K1, KPNA3, PGM2L1, GLI2, CNTNAP3, POLK, H2AZ2, FBXW8, ARID1A, SGO1, ZNF106, B4GALT1, WDR45B, DMTN, PM20D1, TICRR, RALGAPB, TGFB2, CNTROB,
NOVA1, SPTBN1, ARPC5, GDNF, MICU1, PDSS2, GRIN2D, ATF7IP2, EEPD1, PPP2R5C, HDAC4, TPST1, SFPQ, ZBTB25, EPHA2, COTL1, SRC, MAP3K5, LBR, FBXO34, POLDIP2, GEMIN5, NCOA6, RBM10, EIF4G1,
GOLGA8B, TMSB10, UACA, CNST, PSPC1, SMTN, RICTOR, SUZ12, WDR82, ZDHHC5, UBE2G2, FADS2, BLZF1, TIMM23, PRR12, TPD52L1, NCS1, BICD1, NCAPG2, PDE8A, GTSE1, DEK, TSLIG1, ATP9B, GOLIM4,
RC3H1, ATL3, MON2, HNRNPAB, SYNJ2, NPC1, MGME1, SIGMAR1, MXRA7, CLIC1, MECP2, TSPAN3, RDH10, SMARCA5, SGCD, PACS1, KDM7A, LMNB2, KYAT3, PARP1, NDUFB10, SMOX, MYL6, FAM199X, EED

Decreased expression (500):
FN1, PDE4D, ARHGAP26, ZBTB20, CA12, IMMP2L, CSGALNACT1, ZSWIM6, CUX1, CNTN1, RHPN2, KIFC3, KYNU, TTC28, ABCC3, TMOD3, HDLBP, EHBP1, RPS2, LPP, BRD4, LRBA, ENO1, LRMDA, RPS6,
ERC2, SSH2, CTSD, FHIT, NCOA3, PAPPA, SMAD2, FGG, NTN4, AGFG1, BMPR1B, HIF1A, RPL29, SRGAP1, DOCK5, SLC23A1, ASAP1, RIOK3, IGFBP4, PSD3, PPP1R9A, APP, TRIO, ERC1, GOLGA4,
SMAD3, ROBO1, ELMO1, AK1, RPN2, EVA1C, ALCAM, BCAS3, SERINC5, SLC38A10, PLCB1, CACNA1D, DAPK1, AKAP12, WWOX, MTUS1, EFNA5, PPM1G, URI1, BPTF, RPL8, PLCB4, PDLIM5, LPGAT1, FBXW7,
NF1, PTPRA, CUEDC1, MPHOSPH9, THSD7A, HIP1, NFAT5, SHANK2, TGFBI, MUC5B, UBE2H, ZFAND6, MKLN1, SQSTM1, BICC1, RIN2, DENND4A, PHLPP1, PRDX1, SEC11A, COG5, ECPAS, TBC1D14, GABRB3, NOSTRIN,
FNDC3B, ATXN1, AUTS2, AKT3, SLC25A2, NAP1L1, MLLT10, RHOBTB1, PDE3A, CMIP, ECI1, SLC38A1, WDR43, AATF, RAPH1, HERC4, NUMB, PHC3, MLXIP, CDS2, YWHAQ, SNAP25, ATP5MC2, NEB, CPEB4,
RNF145, TBC1D8, PTPRK, ARL15, CLTC, PPARG, ZFR, TNFRSF10B, RBMS1, KMT2C, YWHAZ, DNAAF9, SPRED2, MACROD2, FOXP1, IQGAP2, USP53, NDUFS1, TXNDC11, RBFOX3, AOPEP, TASOR2, SLC39A11, STK32B, PKN2,
ZNRF3, KIF3B, TFRC, NBEAL1, PUM2, CRK, LRRFIP1, CASK, SOS1, BRWD3, THSD4, LGR4, CORO1C, AAK1, OPHN1, SIPA1L3, ARHGAP5, RBPMS, DCBLD2, HDGF, RHOT1, TFPI, ATE1, PDXDC1, LGSN,
CRTC3, RPS11, MSH3, CEMIP2, GLG1, BIRC6, TPM1, CSNK2A2, CCT6A, SAMD4A, MRTFA, ZNF721, SVIL, TAOK1, MINDY2, KMT5B, RPS8, SFXN5, GCLM, SLC38A2, DLG5, GPR135, ABCC1, STK39, RERE,
PFKFB3, CAMK1D, CDYL, TXN2, BAG1, ZDHHC20, FRYL, CREB3L2, KIF13A, GCFC2, SMARCC1, FOXO3, NR2F2, BCLAF1, MAML3, SF3B1, CD46, NUAK1, UBE2E2, NFIB, PHLPP2, RPL32, CD44, ESYT2, KLF5,
TRERF1, SENP6, NRG1, CHD1L, ITSN1, RAP1B, INTS8, PLA2G4A, RFX7, TRIP12, EPHX1, CYSTM1, WDR72, SEMA4B, CYP24A1, ARIH1, HNRNPUL1, RACK1, TACC2, PCDHB16, MRTFB, C2orf42, FOSL2, PHF21A, PDE10A,
KIF2A, TRIM37, NDRG3, DCAF1, SH3KBP1, MARK3, ADGRE5, GPCPD1, DHX29, PTPRF, CNOT4, SMOC1, NBEA, VCAN, CFH, VMP1, MOSMO, XRRA1, CTSB, METTL16, PPP1R12A, HMGB1, IGBP1, LIPH, SENP1,
SKIL, POC1B, MAP2K2, ARMH3, PTPN4, VPS13B, GRB10, SLC35F3, ELOF1, FANCA, TLN2, TACC1, ASPH, CRADD, LAMC1, HSPA9, NHS, MTHFD1L, ABCC4, ETNK1, TAB2, PPFIA1, TANK, SEC24B, BRD10,
GEN1, SLC20A1, C5, NUP160, DEAF1, POTEF, LTBP1, PTGES2, TTC3, RAP1GAP2, HDAC8, VPS53, ATAD2, BCL2L13, ITFG2, KIAA1958, RO60, BOD1L1, SPPL3, USP24, PRKX, WDR12, NRAS, LONP2, RAD9A,
COBLL1, SNRNP200, KIF13B, CDKAL1, SASH1, UBE3A, REEP5, MAP4, KPNA6, SUMF1, GTF2I, PCDH9, SERPINE1, ABHD17C, GNB5, IPO9, DCP1A, SH3PXD2A, NAA50, MTA3, CDC42BPA, ELP3, SMC6, PDE7A, WAC,
ZNF652, DGCR2, MRPS27, DCAF6, STXBP5, TM9SF4, LATS2, USP36, TSKU, CEP112, RNF149, APLP2, SLC2A3, WDR44, HECTD4, DYNC2I1, TMCC1, SCAF11, ARMC9, LRIG1, ADAMTS10, CEP95, RHOF, HSPA4, LDLRAD3,
EGR1, KDM6A, DNM1, BEND7, MGAT5, TMEM164, CREBBP, MZT2A, HOOK3, SPPL2A, TTC17, SCAF8, AP2B1, SCARB1, ZMPSTE24, GPRIN3, SEC23A, ABHD3, COG4, BMPR2, AP1G1, MRRF, HPCAL1, KCNT2, NCOR1,
PRAG1, RNF19A, SLC45A4, UHRF2, MTMR3, NFIA, SEZ6L2, NCOA1, PTBP3, ATM, TMEM87A, NCOA2, DYRK1A, NSD1, TESC, CERT1, SPRED1, SPAG9, RNF130, RPS28, ICE2, TTC27, FOSL1, DRC8, NIPSNAP2,
KIAA0319L, NOP2, PRPF40A, SNX8, RSF1, ETF1, CHSY1, LRP12, VTI1A, FTO, KDM5C, PHYKPL, PCED1B, EPC2, ZNF644, UBR2, CEP85L, PPP6R2, VGLL4, WWC1, TMC5, BLVRB, SIRAL1, PHACTR2, RAB6A,
RABGAP1, POLE, STK24, PDS5A, GRB14, ASL, PAXBP1, KANSL1, HKDC1, TGIF1, AXL, MAP4K5, USP48, RAB12, PLCH1, TTC19, CPLANE1, WWC2, IL6ST, MTDH, G3BP1, SARAF, CD2AP, ZFP91, TMED3,
MON1B, RIC1, EIF3B, PLEKHH2, EIF3A, PWP1, ELOVL5, TPM4, SZRD1, DOCK1, ITGA3, RAB3GAP2, DNAJB14, SCARA5, ARF4, UBXN4, LPAR1, ATXN3, PSME4, SNX4, DSCAML1, PIK3C2B, AGAP1, SLC25A12, TRPM7
